# Pde10a KO mouse GSE40377 sample 608

Organism: Mus musculus
Source: Enrichr library Gene Perturbations from GEO
Set type: genes differentially expressed after knockdown, knockout, mutation or overexpression of the named gene
Resource: http://www.ncbi.nlm.nih.gov/geo/

Up-regulated or higher (288):
Calb2, Gm20754, Calml4, Kl, Dgkg, Smoc2, Rasl11a, C230034O21Rik, Tshz2, Ca4, Cnot12, Epha3, Tafa1, F5, Krt2, Cidea, Amn, Cabp7, Pcdh8, Neurod1, Camta2, 5830411K21RIK, Hopx, Kcnj13, Galnt9,
Nrp1, GM19550, Alox12b, A930024E05Rik, Slc24a3, Bcl6, Nectin3, Gsta4, Cck, Shisa6, Zdhhc23, Cpeb1, Slc17a7, Tenm2, Crim1, Crlf1, Mpped1, Gm3579, Qrfpr, Gpr161, Slc9a2, Slc60a1, S100a8, Pck2, Fkbp1b,
Tnfrsf25, Fabp7, Stum, Dyrk3, Mndal, Trpm3, C1ql2, Miat, Arhgef28, Bdnf, Grik4, St6galnac5, Matn2, Zeb2, Nwd2, Plch1, Adcy8, C1ql3, 6330563C09Rik, Fhip1a, Dkk3, Zbtb16, Syce2, Dcn, Homer2,
A330102K18Rik, Ccdc85a, Efr3a, Ntf3, Serpina3n, Ttr, Trpc6, Nptx1, Kctd4, Rtn4rl2, Crtac1, Irs1, Sobp, Otx2, Syt13, Arsj, Slc4a7, Ecrg4, Zmat4, Tcf4, Grp, Tgfb2, Kcnc2, Gm10700, Sostdc1,
Mdga1, Gpc4, 3300002P13Rik, Prox1os, Cpne6, Rspo3, Efcab6, Gpr22, Clstn2, Cachd1, Htr1a, Zfpm2, Hunk, Vwc2l, Wipf3, Pkib, Olfm1, 2900017F05Rik, Fgf13, Fat4, Lmo1, Gfap, Vip, Mycl, Gm11681,
Arhgef25, Nr3c2, Gm17750, Cdhr1, Ptgs2, Palmd, Hsd11b1, Tmem178, Mab21l1, Nrn1, Trhde, Ptgds, Prg4, Epha6, Bglap2, 4732423E21Rik, Capn3, Dsp, Ak5, Slc1a6, Brd9, Nfib, Lhx2, Echdc2, Anxa11,
Kit, Spns2, Xlr3b, Khdrbs3, C030005H24Rik, A330043J11Rik, BC048546, Jun, Rnf182, Rasd1, Zbtb18, Rps4l, Serping1, Hcn1, Pcolce, Mcub, Epha5, Rras2, Prox1, St18, Faah, Bambi, Slc6a20a, Evc2, Cebpb,
Folr1, Kcne2, Ccbe1, Cpne7, Slc17a6, Capsl, Gng2, Septin9, Tdo2, Pcdh19, Npy2r, Ntng1, Gjb2, Tmem74, Aldh1a2, Glis3, Akain1, Lct, Krt73, Fezf2, Sertm1, Casp1, 3110027N22Rik, Nalf1, Sez6l,
Iyd, Pde5a, B930012P20Rik, Adcy1, Ntn5, Srl, Lum, Gpr68, Ppp1r14c, 9630005C17Rik, Grm2, Btbd3, Pip5k1b, Fibcd1, Dusp4, Tanc1, Nfix, Napepld, Gm10501, Nrp2, Prkcg, Ctxnd1, Klk8, Syt17, Gm14057,
Slc47a1, Sphkap, AU042950, Nt5dc3, Chrd, Lhx9, Prr13, BC068157, Emx2, Trpc5, Zfp189, Homer3, Fn1, Npr3, Neurod2, Bhlhe22, Grhl1, Cbln4, Fam131a, Ogn, Tafa2, Spink8, Popdc3, Gabra5, Ccn3,
Dlgap1, Islr, Arhgef26, Ptpn3, 9530086O07Rik, Lefty1, Itga8, Phxr4, Ctbp2, Iqgap2, Crhbp, Mtfp1, Olfm4, Slc13a4, Olfml2b, Prdm8, Tnxb, Trpc4, Htr5b, Plod2, Slc25a18, Neurod6, Myoc, Fmod, Ppfia2,
Igfbp2, Golm1, Slit1, Chst8, Ppic, Cebpd, Slc26a4, Pkp2, Kcnn2, Pcdh20, Ppm1e, Hspa1a, Cdk14

Down-regulated or lower (312):
2310076G05Rik, 2810405F15Rik, 4833428M15Rik, 4930403O15Rik, 9130230N09Rik, 9630021D06RIK, 9930031P18Rik, A330001L22Rik, A530079E22Rik, A930011G23Rik, Ablim2, Actn1, Actn2, Acy1, Adamts3, Adora2a, Agtr1a, Akap5, Akap9, Alcam, Alk, Ankrd63, Ano3, Arg2, Arhgap10,
Arhgap33, Arhgap6, Arhgdib, Arpp19, Arpp21, Asb11, Asic1, Asic4, AU020147, B3gnt2, B930068K11Rik, Baiap3, BB086117, Bcl11b, Bcr, Bmp2, C030004M13Rik, C030005K15Rik, C030007I01Rik, C030011L09Rik, C030013G03Rik, C030027H14Rik, C030048H21Rik, C130090I23Rik, C230037E05RIK,
C330006P03Rik, Ca11, Cacna2d3, Cacng4, Caln1, Camk4, Carhsp1, Cartpt, Cbr3, Ccnyl1, Cd4, Cd68, Cd72, Cdc42ep3, Chia1, Coch, Col6a1, Cpap, Cpne5, Crabp1, Crybg3, Cyld, D10Ertd709e, D10Ertd755e, D330040H18Rik,
D930002L09Rik, Dach1, Dazl, Dbp, Dclk3, Dgat2, Dgkb, Dlk1, Dlx5, Dlx6, Dmkn, Drd1, Drd2, Dusp14, E330022O07, Ebf1, Ece1, Ecel1, Eeig2, Ehbp1l1, Elapor2, Elmo1, Epyc, Fam241a, Fam43a,
Fbxo32, Filip1, Fnbp1l, Foxo1, Foxp1, Foxp2, Fpr2, Fras1, Frem2, Gabrg3, Gad2, Galnt13, Gap43, Gcnt2, Gdnf, Gdpd5, Glra2, GM10083, Gm10421, GM20021, Gm6556, Gnal, Gnb4, Gng7, Gpat3,
Gpr101, Gpr149, Gpr155, Gpr6, Gpr83, Gpr88, Gprin3, Gpx1, Gpx6, Grm4, Gsg1l, Gucy1a1, H3c15, H4c3, H4c8, Hmgb3, Hrh3, Hs3st5, Hs6st2, Htr1d, Htr2c, Ido1, Ier3, Inf2, Isl1,
Itgb1bp1, Itpr1, Ivns1abp, Jcad, Kazn, Kcna5, Kcnab1, Kcnh5, Kcnk2, Kcnt1, Kctd1, Kctd8, Kif17, Klhl1, Klhl13, Klk6, Krt12, Lhx8, Lingo3, Lmo2, LOC102640985, LOC381765, LOC552873, Lrrk2, Lrrtm3,
Lrtm2, Lypd6b, Mctp1, Me2, Mei4, Meis1, Meis2, Mest, Mgat5b, Mme, Mn1, Mpped2, Mtcl1, Myo1b, Myo3b, Neto2, Neu2, Nexn, Ngef, Npas2, Nt5e, Onecut2, Oprk1, Osbpl8, Pard3,
Pbx3, Pcdh11x, Pcp4, Pcp4l1, Pdcd5-ps, Pde10a, Pde1b, Pde1c, Pde7b, Pdia5, Pdp1, Pdxk, Pdyn, Pdzph1, Penk, Phactr1, Plcxd1, Plppr1, Plxnd1, Pmepa1, Pou3f4, Ppp1ca, Ppp1r1b, Ppp1r7, Ppp1r9a,
Prkar2b, Prkch, Ptges3l, Pthlh, Ptpn5, Qpct, Rap1gap, Rarb, Rasd2, Rasgef1b, Rasgef1c, Rasgrp2, Rasl10b, Rbms1, Rcn1, Rcan2, Rem2, Rgs10, Rgs2, Rgs20, Rgs4, Rgs8, Rgs9, Ric8b, Rspo1,
Rxrg, Ryr1, Scg2, Scn4b, Scube3, Sdr39u1, Serpina9, Sertad4, Sesn3, Sgk3, Sgpp2, Sh2d5, Sh3rf2, Shb, Six3, Slc10a4-ps, Slc22a3, Slc2a13, Slc30a10, Slc35d3, Slc8a3, Slmap, Smarcd3, Smpd3, Smpdl3b,
Sorcs1, Spata13, Spint1, Spock3, St6gal2, St8sia2, St8sia3, Stard10, Stk26, Stk32a, Stk32c, Strip2, Strn, Syndig1l, Synpo2, Synpr, Tac1, Tbc1d8, Tdrp, Tesc, Th, Tle4, Tmem158, Tmem41a, Tmod1,
Tmtc1, Tpbg, Trpc3, Tshz1, Unc13c, Vat1l, Wdr17, Ypel2, Zcchc12, Zfhx3, Zfp503, Zswim6

Study: GSE40377
